Organism: Homo sapiens
Source: Enrichr library Sciplex Drug Perturbation Signatures 2025
Set type: genes differentially expressed after treatment with a drug or compound
Resource: https://jaspar.elixir.no/

Up-regulated or higher (500):
SMC3, ANKRD18A, FOXA1, CUL2, PABPC1, MB21D2, ZFHX3, INPP4B, MYO1B, NUP210L, ATP9A, NIBAN2, TLK1, MAST4, RHOA, ATXN3, NEK7, TRIM44, TIMM9, RETREG3, MRPL13, MORF4L1, NAV1, CTNNA3, SASH1,
RBPMS, ZNRF1, XBP1, LZIC, MGME1, PSMG2, MYO5C, PGCKA1, FRS2, ZCCHC14, MAN1B1, PEX13, FERMT2, SERINC5, YTHDC2, STC2, FREM2, SEC61A1, PARD3B, TERF2IP, FAM174B, LARP4B, TKT, SCARB1, PLEKHH1,
BAG6, ZNF124, RPS16, ZXDC, DEPDC5, SERBP1, RPSA, NRG1, FLNA, KTN1, TACC1, TFAP2C, DCAKD, RABL2A, RNASE1, HSCB, NDUFV1, WIPF2, CDC42, SYT12, EP400, ANK3, COMT, YWHAE, CBX5,
ACTN4, HEATR6, GSTM3, SLC25A21, GART, RPS29, HSP90AB1, EPHA7, TNS3, ERBB3, DYNLRB1, EPM2AIP1, HCFC1, SDHB, PSMC2, P4HB, LDLRAD3, TNKS2, MAPKAP1, NIPBL, TGOLN2, NECAB1, PPP1R12B, RPS18, JAK1,
ARSG, SQSTM1, CAPRIN1, GATAD2B, WWC1, SF3A3, RACK1, TRAM1, RPLP0, NPAS3, DNM1L, RPL29, TACSTD2, FBH1, RPL32, TRA2A, ARF1, BRAF, MRPS31, EEF1A1, KIF2A, CEP104, KRT8, ARSD, MARVELD3,
PRXL2A, CSNK2A2, SYNGR2, CYP20A1, ZNF251, ZNF217, ZER1, SRSF11, HAGH, XRCC5, DIP2A, TENM3, YY1, KANK2, RORA, SPECC1, YWHAQ, WDR27, TOGARAM1, CCSER1, BABAM2, TJP1, COPG2, GPBP1, NFATC2,
STUB1, UBA52, FOXN3, HS6ST3, RPL23A, ERGIC2, EEF1B2, GPRC5A, CUL1, KHSRP, RABGAP1L, FPGS, COMMD1, STX16, STARD13, RPS17, BTAF1, NTN1, USP53, ECHS1, TAF15, SLC7A6, YAP1, PDZD8, TXNRD1,
ZNF280D, DCAF4, PCNX2, FARP1, NUCKS1, PHACTR4, DLGAP3, DGKH, RPS6KA5, SPAG9, PTPRF, TYSND1, NPHP3, WWC3, ATP6V0B, ASAP2, CCDC170, ABAT, AGPAT2, ADGRG6, ZKSCAN1, ATXN7, MBOAT1, SLC24A3, MBTD1,
VPS11, SLC38A2, NSUN4, GCN1, PIP5K1A, UBE2H, SOS2, NCEH1, MALRD1, WWP1, MAP4K3, MAP2K5, RAD23B, FXYD3, LARS1, SDF4, RPL37A, CHPF, LIN7A, ST8SIA4, AP1S3, NPEPPS, VGLL4, ZNF33A, CYP1B1,
CERS2, TPD52L1, MAP3K14, RPS3, SMAD3, TIMP3, OTUB1, IRS1, CLDN4, STK4, PLXDC2, ABHD18, EIF4G2, MARK3, RPL30, PTPRG, RRP1B, COL5A1, RPL11, OBSL1, APPBP2, TUBB, BRWD1, MTCL2, PACS1,
SSBP3, ATOSA, RPL12, SKIL, GARNL3, RPS19, PTMS, MARCKSL1, ACTG1, NOL10, NR2F2, FAM107B, CA12, CTSA, LMCD1, BCAS4, TMEM164, RBMS1, TM9SF3, ATG7, BCL2L1, ANXA2, RBM6, RPL19, PCBP2,
MICU2, COPS9, SHTN1, FNBP1, ARHGAP12, NHERF1, SEC23IP, SHISA9, RPS15, MYCBP2, SH3GLB2, AURKAIP1, PHPT1, BLVRB, KAZN, RBM8A, PPP1R21, NEMF, STK24, USP39, PTBP1, PDLIM5, YME1L1, ULK1, RBM3,
STX18, SESTD1, MRPS11, VPS72, RSL1D1, CXXC5, PTPRE, MYO1E, RPS2, OS9, ITCH, UPF2, SH3YL1, NIN, HACD3, CSDE1, RPS7, ECI1, USP22, PREX1, VPS13C, GMDS, ABL2, IL6ST, NEBL,
KAT6B, BTBD7, MRTFA, TSR1, TBC1D5, HELZ, ABHD2, NRP1, UBE4B, PRKCD, KDM6A, TCFL5, CNKSR3, PIK3C2A, MAU2, HSBP1, CITED4, DSTYK, PPDPF, ANAPC5, MLPH, SYTL2, RPS6, JUP, ABCB9,
EIF4G1, OGFR, KIAA0825, EXOC4, CAMK1D, ERC1, ASTN2, AP4M1, KIDINS220, SPCS1, LATS2, RPS5, PATJ, AFAP1, NUP160, ESR1, RPL34, VPS26C, STK10, BRK1, DCDC2, EPB41L5, CDPF1, ZC3H7A, PPIA,
BZW1, RPL9, SMAP1, SULT2B1, TPGS1, UTP18, ATXN7L1, TSGA10, RPS9, ELF4, TSTD1, RPS8, PDCD4, CREBBP, IVD, ATP5MF, PLEC, PAWR, OSBPL9, PARP4, NEDD9, PRKCZ, WWOX, NR2C2, LGALS3,
N4BP3, KIFBP, CCNY, NQO1, REPS1, RPL15, ZNF142, LMF1, RPL4, RPL21, RPS11, UBE4A, NAA25, CTNNB1, LARP4, NUP62, CERS6, MAPK3, POLG2, EPB41L1, CD24, CHTOP, PHACTR2, EMB, ZFYVE9,
ERBB4, ATP6V0D1, QSOX1, ACBD3, CFAP97D1, WDR59, WSB1, LGR4, HNRNPC, APRT, GNA13, TOP2B, OSBPL10, PSME1, APBB2, TCEAL4, RPL35A, AOPEP, PRKX, STAU1, GPR157, GRID1, RBM10, ERC2, ELP4,
APOD, NAA50, ATXN2, RPL18, BCAS3, SCUBE2, RPL6, LARGE1, LRP10, NUDC, STK38, POLE2, SMYD3, MTUS1, SCAF11, RBMX, MLXIP, RPL7L1, BACE1, TAOK3, MCM3AP, RPL7A, R3HDM2, CAV1, ZDHHC24,
RPL39, MYOF, RPL28, BASP1, ATL3, NIPAL2, NFATC3, OXR1, RPS27, FAM217B, ICA1, CDK8, YWHAZ, LDB2, DOCK5, EIF1, ZRANB1, HECTD4, LGALS12, ST6GALNAC2, ENTR1, SIMC1, SERF2, EEF2, NRBP1

Down-regulated or lower (498):
NUDCD3, PCM1, TTC7A, MYBL1, VAV3, MUSK, POLA1, ACBD6, ABI1, PDIA6, COA7, ARTN, LMBR1, RAB10, RPRD2, PTPRS, AGR2, EIF3A, ABL1, ZNF654, PDIA4, FAF1, SRRM2, ANKS1B, POTEF,
GREB1L, CELSR2, NUP153, IGF1R, SPIDR, ARFGEF3, BRIP1, BCL2, BPTF, HELLS, GMPS, CYRIB, MACROD1, USP32, CHLSN, COX8A, IFI6, DNAJB6, ARHGEF12, ESPN, RALGAPA2, PPFIA1, SYNRG, GAPDH, WDR45,
UBA6, EMC10, THRB, FBXO42, STRN3, PSPC1, TANK, HECTD1, GNAQ, ZMYND8, SRP54, UBE2E1, TFF1, FRYL, USP33, RC3H2, TXN2, NRIP1, POLR2A, TNRC18, CANX, ARID4B, PAFAH1B1, LLGL2, HERC6,
FBXL20, FBXW8, NCAM2, GPHN, TPM4, WDFY2, FHIP1A, P4HA1, NUFIP2, GSE1, NRCAM, PPIB, ALCAM, NEO1, DOCK1, UBR5, LNPEP, FOXP1, MAGI3, PRKAR2A, BCAS1, CENPF, SIAH2, SLC9A1, MED27,
ATXN1, KDM3B, SMARCD2, MPP2, IGFBP5, ITGB4, CD63, LRMDA, UNK, MKI67, LARP1, PITPNC1, FANCC, SPIRE1, TNK2, GATA3, FAM168A, XIAP, TRIM37, SMPD4, AHCYL2, SQLE, SYNE2, MYO1D, MACF1,
PPM1D, DDX42, AHNAK, PGR, INTS2, GOLGA4, SDK1, SEPTIN9, ABCC1, MON2, SCAPER, ADCY9, DSTN, PEDS1, TSEN2, PHTF1, SPATA17, POLK, EEIG1, KPNA1, PTK2, PTBP2, NSD2, HSP90B1, GFRA1,
TMOD3, GABPB2, KIF21A, CLIP1, SAMD4A, HIF1A, PTPRK, DSPP, ENAH, VTI1A, XPO4, ROCK2, AGO3, TOP2A, IL10RB, BSG, ARPC5L, DNAJC1, PARN, NCOA3, CDK5RAP2, LPP, PARP14, DYNC1H1, RASSF8,
SKA2, RAPGEF2, TBL1XR1, FUBP3, SNRPD2, CMTM4, LCORL, FCHSD2, WNK1, PDZRN3, ATP5F1B, SSR1, R3HDM1, GSPT1, COL4A5, CEP95, CHCHD3, DIP2B, PARD3, ATP1A4, NRDC, NETO2, PPP3CA, DEPTOR, PITRM1,
LRFN4, TMPO, ABCA5, ITPRID2, RERG, TRPS1, PRICKLE2, RPS23, DHDDS, SCMH1, CALR, LONRF2, SUCO, GOLGA3, TMCC1, PRKDC, ARL3, SERPINA3, ANKIB1, BRCA2, SCD, DEK, C2CD3, GTF2IRD1, BIRC6,
FOXO3, LAD1, LDHA, CLSTN2, RAB22A, CADPS2, ATP8A2, TET2, RAD21, DTNA, NFIB, SREBF1, SMC4, AMZ1, GRHL2, HS3ST3A1, VPS13B, MBTPS1, HNRNPF, RAB7A, DNASE2, RASAL2, KYNU, MAN1A1, FANCI,
SLC25A29, CFAP36, COA1, ERCC6, RALGAPA1, TNPO3, RAB31, SEMA3C, SEMA3B, TRIP12, CASK, ATAD2, TRIM27, SPICE1, SUPT6H, TIAM1, ARID2, HSH2D, DHX40, DHRS7B, ZSWIM5, PRR11, USP34, RFWD3, ASH1L,
ELK4, ZNF652, ADAR, FMN1, VMP1, ZC3HAV1, NOL4L, NHSL1, ETF1, LDLR, SLC52A2, RAB3GAP1, PTTG1IP, MACROD2, CLIC4, ADGRV1, UBL3, MBNL1, EEIG2, PSMD12, ZMYM2, CHD3, EPCAM, WDHD1, BMP7,
HMGB1, XPO1, HSPA5, TPD52, CCND1, CAPN8, SPTSSB, VPS13A, DNM2, HDGFL3, ADGRA3, PTPRJ, PIAS3, SLC35D2, MPHOSPH9, TPST1, MED13L, IFI27, ZNF398, ATRX, LNX1, PRPF40A, PPM1E, TUBA1B, SLC2A1,
CUEDC1, SMG1, PIP4K2A, MASTL, FUT8, FOXK2, CSTPP1, PCNT, HSPB1, B4GALT1, CYBA, SS18, SYT1, ESRP1, TBC1D9, AURKA, ZHX2, IPO11, MECOM, SLC4A10, CDH18, NOS1AP, CKAP5, GPATCH8, PCMT1,
TANC2, DLG1, AMBRA1, EML4, MNAT1, AKAP9, PCDH7, HDAC8, PIK3R1, VPS8, SAPCD2, DST, DENND1B, CNNM2, ZDHHC20, PKIB, ZNF91, TRIO, PMEPA1, AREG, HM13, CLASP2, THRAP3, STAT1, CSE1L,
COBLL1, RDX, LRP1B, PPM1L, GNGT1, CLOCK, TJP2, YAF2, PRKCA, TMEM64, KLF6, DCBLD2, GPS1, JARID2, KDM2A, THBS1, ARHGAP11B, SCAF8, ASXL2, SRGAP1, TAF1, CALU, ABCA12, CHD9, MAPK6,
ASPM, ACACA, MTA3, HDHD3, EIF4G3, GPSM2, IFNAR1, LOC112694756, UBE2G1, SMARCA4, ANKRD11, PICALM, TCF12, PTGES2, E2F3, CEP350, TOR1AIP2, CDC42BPB, PRLR, SIPA1L1, PIK3CB, ATP8B1, DHCR7, GREB1, UBC,
BAZ2B, PRKCE, KPNA2, MED12L, CLASP1, RAD51B, RAB6A, CRK, NUP210, PLCB1, DDHD1, ITGB1, TNPO2, ELP2, PBX3, SMIM44, THSD4, SHANK2, DENND1A, TBCD, SLC25A13, CALM1, IMMP2L, EXD3, KMT2C,
PTPN3, KNTC1, SIDT1, TMEM150C, LUC7L, ANKRD28, PRRC2C, PCDHB16, TUBD1, SMARCC2, SLC25A24, TOP6BL, SPATS2, SRSF4, CLTC, GOLGA2, ITM2B, SCFD1, EVL, DHX9, ARPC2, PKM, HUWE1, SULF2, INTS6L,
CD44, VCL, CDC14A, BRI3BP, SLC39A6, URI1, NMD3, KDM5A, XYLT1, GDE1, ZNF280C, ZSWIM6, SLC9A7, RPLP1, RCOR1, KIFC1, ZRANB3, DEPDC1B, LRIG2, CTSD, AP3B1, MTSS1, EPHA4

Set: MCF7 BMS-536924 1ΜM 24H
